Set: GNF-5
Species: Homo sapiens
Database: Harmonizome dataset DeepCoverMOA Drug Mechanisms of Action
Link: https://pubchem.ncbi.nlm.nih.gov/compound/44129660
Set type: drug perturbation
Association: gene-small molecule associations by differential expression of gene following small molecule perturbation
Measurement: protein expression by mass spectrometry

High expression (99):
NRP1 BCL2L12 HDAC7 NOL3 DUOX1 CPAP KCTD15 IKZF5 PLEKHN1 PRR3 TOMM5 UPP1 TACSTD2 ALPK3 STEAP2 UFC1 SFXN5 TLE1 EMP3 PRELID3B PROS1 NT5E B3GNT3 LZTS1 RILPL2
MCPH1 HPCAL4 PLAUR PLEKHA4 SEMA7A MCFD2 GOT2 FOSB IER2 NAV2 MACC1 ZNF532 MRPL50 TSPAN5 PLEKHA8 RAET1G BCAR3 SERPINE1 NOP16 FZD2 AXL E2F8 PFDN1 NBPF20 MYH15
ST6GAL1 UQCR10 SPC24 STEAP1 CPA4 TMEM219 DGKD GON7 SAMD8 METTL4 MT1F TYRO3 CST6 OASL S100A6 GAS6 ZFP36 GMCL2 RAB5IF BCAS2 VWA1 HDAC5 SEMG2 MR1 SYN1
F3 UBL3 THBS2 FAM110C LAMC2 JARID2 AEN TINAGL1 POLH SKIL SLC66A2 ZNF557 JUN FOSL1 SMO MCM9 B3GALNT1 IGFBP6 TRIAP1 TOP1MT CCDC90B ANO1 VPS37A GPSM2

Low expression (99):
- GREB1 (growth regulating estrogen receptor binding 1)
- TEN1 (TEN1 subunit of CST complex)
- PLEKHH2 (pleckstrin homology, MyTH4 and FERM domain containing H2)
- SAYSD1 (SAYSVFN motif domain containing 1)
- HMGCR (3-hydroxy-3-methylglutaryl-CoA reductase)
- PIP (prolactin induced protein)
- FDFT1 (farnesyl-diphosphate farnesyltransferase 1)
- DNAH12 (dynein axonemal heavy chain 12)
- MSMO1 (methylsterol monooxygenase 1)
- SQLE (squalene epoxidase)
- CCDC150 (coiled-coil domain containing 150)
- IFITM3 (interferon induced transmembrane protein 3)
- FURIN (furin, paired basic amino acid cleaving enzyme)
- BHLHE40 (basic helix-loop-helix family member e40)
- PTTG1IP (PTTG1 interacting protein)
- ZSWIM9 (zinc finger SWIM-type containing 9)
- TMEM222 (transmembrane protein 222)
- SOD1 (superoxide dismutase 1)
- SCD (stearoyl-CoA desaturase)
- HMGCS1 (3-hydroxy-3-methylglutaryl-CoA synthase 1)
- TTC7A (tetratricopeptide repeat domain 7A)
- CYB5B (cytochrome b5 type B)
- IDI1 (isopentenyl-diphosphate delta isomerase 1)
- ZNF652 (zinc finger protein 652)
- KCNAB2 (potassium voltage-gated channel subfamily A regulatory beta subunit 2)
- CHST15 (carbohydrate sulfotransferase 15)
- ZDHHC12 (zDHHC palmitoyltransferase 12)
- RGN (regucalcin)
- ZNF664 (zinc finger protein 664)
- ZNF776 (zinc finger protein 776)
- FAM241B (family with sequence similarity 241 member B)
- TMLHE (trimethyllysine hydroxylase, epsilon)
- PLA2G6 (phospholipase A2 group VI)
- XBP1 (X-box binding protein 1)
- FRRS1 (ferric chelate reductase 1)
- DPY30 (dpy-30 histone methyltransferase complex regulatory subunit)
- RNF4 (ring finger protein 4)
- RNF145 (ring finger protein 145)
- CTTN (cortactin)
- DHRS2 (dehydrogenase/reductase 2)
- SREBF2 (sterol regulatory element binding transcription factor 2)
- HYKK (hydroxylysine kinase)
- RPL36A (ribosomal protein L36a)
- GGACT (gamma-glutamylamine cyclotransferase)
- RND3 (Rho family GTPase 3)
- DHCR7 (7-dehydrocholesterol reductase)
- BHLHA15 (basic helix-loop-helix family member a15)
- MVK (mevalonate kinase)
- UNKL (unk like zinc finger)
- SEMA3A (semaphorin 3A)
- UNC93B1 (unc-93B1 regulator of TLR signaling)
- HERPUD1 (homocysteine inducible ER protein with ubiquitin like domain 1)
- XRCC5 (X-ray repair cross complementing 5)
- H1-6 (H1.6 linker histone, cluster member)
- STK36 (serine/threonine kinase 36)
- SYNE1 (spectrin repeat containing nuclear envelope protein 1)
- LAPTM4A (lysosomal protein transmembrane 4 alpha)
- ACAT2 (acetyl-CoA acetyltransferase 2)
- TRAF3IP2 (TRAF3 interacting protein 2)
- MLXIPL (MLX interacting protein like)
- HSD17B7 (hydroxysteroid 17-beta dehydrogenase 7)
- SC5D (sterol-C5-desaturase)
- FGB (fibrinogen beta chain)
- EHD3 (EH domain containing 3)
- ZCCHC24 (zinc finger CCHC-type containing 24)
- TM7SF3 (transmembrane 7 superfamily member 3)
- USP19 (ubiquitin specific peptidase 19)
- ZBTB38 (zinc finger and BTB domain containing 38)
- KIF27 (kinesin family member 27)
- TUFT1 (tuftelin 1)
- DNAH8 (dynein axonemal heavy chain 8)
- DHCR24 (24-dehydrocholesterol reductase)
- SNRPC (small nuclear ribonucleoprotein polypeptide C)
- VMA22 (vacuolar ATPase assembly factor VMA22)
- MIB2 (MIB E3 ubiquitin protein ligase 2)
- TPRG1L (tumor protein p63 regulated 1 like)
- PEG10 (paternally expressed 10)
- SEC61B (SEC61 translocon subunit beta)
- PRR36 (proline rich 36)
- RNF126 (ring finger protein 126)
- NBR1 (NBR1 autophagy cargo receptor)
- OTX1 (orthodenticle homeobox 1)
- RHOD (ras homolog family member D)
- CTNND2 (catenin delta 2)
- ZNF616 (zinc finger protein 616)
- TNFSF9 (TNF superfamily member 9)
- COQ5 (coenzyme Q5, methyltransferase)
- SLC41A3 (solute carrier family 41 member 3)
- ZNF721 (zinc finger protein 721)
- SYDE1 (synapse defective Rho GTPase activating protein 1)
- ARHGEF40 (Rho guanine nucleotide exchange factor 40)
- ITGA7 (integrin subunit alpha 7)
- NEBL (nebulette)
- DCLRE1C (DNA cross-link repair 1C)
- MCL1 (MCL1 apoptosis regulator, BCL2 family member)
- ALS2CL (ALS2 C-terminal like)
- SCO1 (synthesis of cytochrome C oxidase 1)
- POFUT3 (protein O-fucosyltransferase 3)
- B2M (beta-2-microglobulin)
